Organism: Homo sapiens
Source: Harmonizome dataset Carcinogenome Chemical Perturbation Carcinogenicity Signatures
Set type: small molecule perturbation
Association: gene-small molecule perturbation associations by differential expression of gene following small molecule perturbation
Measurement: gene expression by L1000 assay

Increased expression (31):
MYLK, PLSCR3, CIAO3, INPP4B, UBQLN2, STIMATE, HPRT1, RPL39L, GPER1, STK10, SFTPB, NOL3, CXCL2, SNAP25, SEC31B, KLHL9, TIAM1, LCN2, CTNNAL1, TPD52L2, RRS1, IKBKE, KCNK1, TREM1, HOOK3,
NFATC4, ABCC8, NME4, FDXR, MAD2L1, GATA2

Decreased expression (20):
- OXA1L (OXA1L mitochondrial inner membrane insertase)
- CNDP2 (carnosine dipeptidase 2)
- ST6GALNAC2 (ST6 N-acetylgalactosaminide alpha-2,6-sialyltransferase 2)
- PEG10 (paternally expressed 10)
- IARS2 (isoleucyl-tRNA synthetase 2, mitochondrial)
- HSD17B11 (hydroxysteroid 17-beta dehydrogenase 11)
- CDC20 (cell division cycle 20)
- LDHD (lactate dehydrogenase D)
- TRIB3 (tribbles pseudokinase 3)
- DHRS7 (dehydrogenase/reductase 7)
- YME1L1 (YME1 like 1 ATPase)
- GNAS (GNAS complex locus)
- CCNB2 (cyclin B2)
- MTA1 (metastasis associated 1)
- RALA (RAS like proto-oncogene A)
- DCK (deoxycytidine kinase)
- FABP5 (fatty acid binding protein 5)
- RNF167 (ring finger protein 167)
- NGRN (neugrin, neurite outgrowth associated)
- GALE (UDP-galactose-4-epimerase)

Gene set: CRCGN014_HEPG2_3H:O12
4-(4-aminobenzyl)phenylamine 20.17 um perturbation at 3 h in HEPG2 (Carcinogenome)
